# Genes Down-Regulated In Genes Changed In HDACi 9B Treated Vs Untreated Friedreich Ataxia Patient Blood Cells GSE30933

Organism: Homo sapiens
Source: Enrichr library HDSigDB Human 2021
Set type: gene signatures collected for Huntington's disease research
Resource: https://www.hdinhd.org/

Genes (25):
AGO2, CCDC71, DAZAP2, DCK, EPC1, ETS1, FOXP1, GAR1, HNRNPA3, ITPR1, KLF9, LBH, LRCH3, LYPLA1, NBR1, NUFIP2, RAD21, RASSF5, SFMBT2, SPIN1, TAF15, TAOK1, TRA2A, VASP, VEZF1

Study: GSE30933
